# CPC018 MCF7 24H-isorotenone-10.0

Organism: Homo sapiens
Source: Enrichr library LINCS L1000 Chem Pert
Set type: genes differentially expressed after treatment with a drug or compound
Resource: https://clue.io/

Up-regulated or higher (48):
- ADCY2 (adenylate cyclase 2)
- ADH5 (alcohol dehydrogenase 5 (class III), chi polypeptide)
- AIPL1 (AIP like 1 HSP90 co-chaperone)
- ALG8 (ALG8 alpha-1,3-glucosyltransferase)
- ANXA2P1 (annexin A2 pseudogene 1)
- ANXA2P2 (annexin A2 pseudogene 2)
- AP1S1 (adaptor related protein complex 1 subunit sigma 1)
- ASRGL1 (asparaginase and isoaspartyl peptidase 1)
- ATN1 (atrophin 1)
- ATP6V0E1 (ATPase H+ transporting V0 subunit e1)
- BTF3P11 (basic transcription factor 3 pseudogene 11)
- CACYBP (calcyclin binding protein)
- CALY (calcyon neuron specific vesicular protein)
- CEP76 (centrosomal protein 76)
- CES2 (carboxylesterase 2)
- CHM (CHM Rab escort protein)
- COCH (cochlin)
- CYP2W1 (cytochrome P450 family 2 subfamily W member 1)
- CYP3A4 (cytochrome P450 family 3 subfamily A member 4)
- DAPK1 (death associated protein kinase 1)
- DGCR6L (DiGeorge syndrome critical region gene 6 like)
- ENTREP3 (endosomal transmembrane epsin interactor 3)
- FGA (fibrinogen alpha chain)
- FUBP1 (far upstream element binding protein 1)
- GNL3L (G protein nucleolar 3 like)
- GRIK1 (glutamate ionotropic receptor kainate type subunit 1)
- GYS1 (glycogen synthase 1)
- H2BC8 (H2B clustered histone 8)
- HEMK1 (HemK methyltransferase 1, mitochondrial release factors N(5)-glutamine)
- HLA-DRA (major histocompatibility complex, class II, DR alpha)
- IDUA (alpha-L-iduronidase)
- IGHM (immunoglobulin heavy constant mu)
- INTS9 (integrator complex subunit 9)
- ITGA4 (integrin subunit alpha 4)
- JADE2 (jade family PHD finger 2)
- KAT7 (lysine acetyltransferase 7)
- KHDRBS3 (KH RNA binding domain containing, signal transduction associated 3)
- MRM2 (mitochondrial rRNA methyltransferase 2)
- NAV2 (neuron navigator 2)
- NCR1 (natural cytotoxicity triggering receptor 1)
- OGFRL1 (opioid growth factor receptor like 1)
- PTK2B (protein tyrosine kinase 2 beta)
- SLC27A3 (solute carrier family 27 member 3)
- STAT1 (signal transducer and activator of transcription 1)
- STK10 (serine/threonine kinase 10)
- TCP11L1 (t-complex 11 like 1)
- WSB1 (WD repeat and SOCS box containing 1)
- ZKSCAN4 (zinc finger with KRAB and SCAN domains 4)

Down-regulated or lower (13):
- ADSS2 (adenylosuccinate synthase 2)
- KRTAP9-9 (keratin associated protein 9-9)
- NQO2 (N-ribosyldihydronicotinamide:quinone dehydrogenase 2)
- DR1 (down-regulator of transcription 1)
- FKBP4 (FKBP prolyl isomerase 4)
- FGF18 (fibroblast growth factor 18)
- LPGAT1 (lysophosphatidylglycerol acyltransferase 1)
- FPGS (folylpolyglutamate synthase)
- CNOT6 (CCR4-NOT transcription complex subunit 6)
- BTD (biotinidase)
- CIB2 (calcium and integrin binding family member 2)
- TFDP1 (transcription factor Dp-1)
- ATP8B4 (ATPase phospholipid transporting 8B4 (putative))
